CRCGN016_MCF10A.TP53.M_24H:I20
Homo sapiens, Harmonizome dataset Carcinogenome Chemical Perturbation Carcinogenicity Signatures

1,2-dichlorobenzene 33.6 um perturbation at 24 h in MCF10A.TP53.M (Carcinogenome)

Set type: small molecule perturbation
Association: gene-small molecule perturbation associations by differential expression of gene following small molecule perturbation
Measurement: gene expression by L1000 assay

Increased expression (76):
- MAMLD1 (mastermind like domain containing 1)
- SNAP25 (synaptosome associated protein 25)
- CLNS1A (chloride nucleotide-sensitive channel 1A)
- TCFL5 (transcription factor like 5)
- FOS (Fos proto-oncogene, AP-1 transcription factor subunit)
- RSF1 (remodeling and spacing factor 1)
- TIAM1 (TIAM Rac1 associated GEF 1)
- ALG8 (ALG8 alpha-1,3-glucosyltransferase)
- RBM15B (RNA binding motif protein 15B)
- AAMDC (adipogenesis associated Mth938 domain containing)
- RNMT (RNA guanine-7 methyltransferase)
- ATP8B4 (ATPase phospholipid transporting 8B4 (putative))
- DHRS2 (dehydrogenase/reductase 2)
- NARS2 (asparaginyl-tRNA synthetase 2, mitochondrial)
- APBB2 (amyloid beta precursor protein binding family B member 2)
- TIMM22 (translocase of inner mitochondrial membrane 22)
- ARHGAP1 (Rho GTPase activating protein 1)
- UGDH (UDP-glucose 6-dehydrogenase)
- CNRIP1 (cannabinoid receptor interacting protein 1)
- CEP192 (centrosomal protein 192)
- EMSY (EMSY transcriptional repressor, BRCA2 interacting)
- GABRG2 (gamma-aminobutyric acid type A receptor subunit gamma2)
- PKN1 (protein kinase N1)
- CCL1 (C-C motif chemokine ligand 1)
- UVRAG (UV radiation resistance associated)
- SNAP91 (synaptosome associated protein 91)
- HOXB9 (homeobox B9)
- ATP6V1G2 (ATPase H+ transporting V1 subunit G2)
- TLR7 (toll like receptor 7)
- DOCK2 (dedicator of cytokinesis 2)
- IL9 (interleukin 9)
- GAB2 (GRB2 associated binding protein 2)
- ACTR3B (actin related protein 3B)
- PNMA8A (PNMA family member 8A)
- TMLHE (trimethyllysine hydroxylase, epsilon)
- GABRA1 (gamma-aminobutyric acid type A receptor subunit alpha1)
- PTPRG (protein tyrosine phosphatase receptor type G)
- DENND2D (DENN domain containing 2D)
- NAPG (NSF attachment protein gamma)
- SGCB (sarcoglycan beta)
- VSNL1 (visinin like 1)
- HSPA1L (heat shock protein family A (Hsp70) member 1 like)
- IREB2 (iron responsive element binding protein 2)
- SEH1L (SEH1 like nucleoporin)
- NME4 (NME/NM23 nucleoside diphosphate kinase 4)
- CDH18 (cadherin 18)
- STMN2 (stathmin 2)
- C1GALT1 (core 1 synthase, glycoprotein-N-acetylgalactosamine 3-beta-galactosyltransferase 1)
- PSMG2 (proteasome assembly chaperone 2)
- SLC19A2 (solute carrier family 19 member 2)
- SEC22A (SEC22 homolog A, vesicle trafficking protein)
- BATF3 (basic leucine zipper ATF-like transcription factor 3)
- WASHC3 (WASH complex subunit 3)
- RPS6KC1 (ribosomal protein S6 kinase C1)
- RNF170 (ring finger protein 170)
- MTM1 (myotubularin 1)
- ELAVL4 (ELAV like RNA binding protein 4)
- THAP12 (THAP domain containing 12)
- NDUFV2 (NADH:ubiquinone oxidoreductase core subunit V2)
- CAPN5 (calpain 5)
- PCDHGA3 (protocadherin gamma subfamily A, 3)
- LGALS14 (galectin 14)
- ELAVL2 (ELAV like RNA binding protein 2)
- SV2B (synaptic vesicle glycoprotein 2B)
- ZNF493 (zinc finger protein 493)
- SNIP1 (Smad nuclear interacting protein 1)
- AFG3L2 (AFG3 like matrix AAA peptidase subunit 2)
- RBFOX1 (RNA binding fox-1 homolog 1)
- R3HDM2 (R3H domain containing 2)
- ARID4A (AT-rich interaction domain 4A)
- PRAMEF26 (PRAME family member 26)
- HIP1 (huntingtin interacting protein 1)
- ZBTB25 (zinc finger and BTB domain containing 25)
- SLC17A7 (solute carrier family 17 member 7)
- CLSTN2 (calsyntenin 2)
- SCN3B (sodium voltage-gated channel beta subunit 3)

Decreased expression (35):
COG2, PPP2R5E, HAT1, PSMB8, ITGAE, VDAC1, RNF167, COTL1, P2RX5, BAD, C1R, IGFBP7, MPDU1, MAP4K4, AAMP, CHD8, HLA-F, KRT14, GNLY, FZD10, NUCB1, MSN, PLPP3, C1S, PLTP,
EIF5AL1, DHX38, HLA-G, PFN1, ZC3H12A, KDM3A, GZMA, SDF4, PCDH17, CD8A
